Organism: Homo sapiens
Source: Harmonizome dataset Carcinogenome Chemical Perturbation Carcinogenicity Signatures
Set type: small molecule perturbation
Association: gene-small molecule perturbation associations by differential expression of gene following small molecule perturbation
Measurement: gene expression by L1000 assay

Increased expression (27):
SNX11 CD320 KAT7 ST3GAL5 CCP110 NOL3 ATXN3 PNPO IGHMBP2 C2CD5 CBX1 CENPS-CORT PLOD1 TNFRSF14 EBI3 ATP5MC1 CSTF2 THAP1 KRR1 SLAMF1 SFXN1 COQ3 RMND1 DDX42 CENPM
PIR UNKL

Decreased expression (46):
- VIM (vimentin)
- S100A8 (S100 calcium binding protein A8)
- SNX7 (sorting nexin 7)
- GNAS (GNAS complex locus)
- ADI1 (acireductone dioxygenase 1)
- POLR2I (RNA polymerase II subunit I)
- CALM2 (calmodulin 2)
- RPS5 (ribosomal protein S5)
- RPL38 (ribosomal protein L38)
- RPL3 (ribosomal protein L3)
- UBA52 (ubiquitin A-52 residue ribosomal protein fusion product 1)
- TUBA1C (tubulin alpha 1c)
- TUBA1B (tubulin alpha 1b)
- OAT (ornithine aminotransferase)
- RPS19 (ribosomal protein S19)
- RPLP2 (ribosomal protein lateral stalk subunit P2)
- TUBA1A (tubulin alpha 1a)
- RPL19 (ribosomal protein L19)
- ATP5F1E (ATP synthase F1 subunit epsilon)
- ART3 (ADP-ribosyltransferase 3 (inactive))
- PABPC1 (poly(A) binding protein cytoplasmic 1)
- RPL29 (ribosomal protein L29)
- ARFIP2 (ARF interacting protein 2)
- CIB1 (calcium and integrin binding 1)
- TMEM147 (transmembrane protein 147)
- SOX11 (SRY-box transcription factor 11)
- HLA-A (major histocompatibility complex, class I, A)
- TBCB (tubulin folding cofactor B)
- TTLL4 (tubulin tyrosine ligase like 4)
- NELFCD (negative elongation factor complex member C/D)
- RPL18 (ribosomal protein L18)
- RPS13 (ribosomal protein S13)
- RPL12 (ribosomal protein L12)
- RBM42 (RNA binding motif protein 42)
- RPL27A (ribosomal protein L27a)
- HLA-C (major histocompatibility complex, class I, C)
- SH3BGRL3 (SH3 domain binding glutamate rich protein like 3)
- RPL10A (ribosomal protein L10a)
- F5 (coagulation factor V)
- RPS15 (ribosomal protein S15)
- EIF3L (eukaryotic translation initiation factor 3 subunit L)
- KRT14 (keratin 14)
- PHF10 (PHD finger protein 10)
- MRPL13 (mitochondrial ribosomal protein L13)
- RPL9 (ribosomal protein L9)
- RPS8 (ribosomal protein S8)

Gene list: CRCGN015_MCF10A_48H:G11
n-nitrosopyrrolidine 35.0 um perturbation at 48 h in MCF10A (Carcinogenome)
